# CRCGN015_MCF10A.WT.HP_24H:F14

Organism: Homo sapiens
Source: Harmonizome dataset Carcinogenome Chemical Perturbation Carcinogenicity Signatures
Set type: small molecule perturbation
Association: gene-small molecule perturbation associations by differential expression of gene following small molecule perturbation
Measurement: gene expression by L1000 assay

benzoic acid, sodium 33.82 um perturbation at 24 h in MCF10A.WT.HP (Carcinogenome)

Increased expression (22):
RRS1, STAT3, WIF1, SNAP25, COMP, FGFR4, FBXW7, CXCR2, SYT1, ACAA1, CTNNAL1, UBE2H, FAM3C, RAP1GDS1, STMN2, HBA1, CIAO3, CENPE, RPS6KA1, DENND2D, CXCR4, NEFM

Decreased expression (21):
HMG20B GDF15 NPDC1 PCNA KIF14 MSN RBM34 MFSD12 CTNND1 FASTKD5 GPX4 TMEM230 DDRGK1 IDH3B NLRP4 ITPA SNRPB2 PWWP3A SEC23B RGS2 CIB1
